Organism: Homo sapiens
Source: Enrichr library LINCS L1000 Chem Pert
Set type: genes differentially expressed after treatment with a drug or compound
Resource: https://clue.io/

Up-regulated or higher (41):
- HMGCR (3-hydroxy-3-methylglutaryl-CoA reductase)
- OSBPL1A (oxysterol binding protein like 1A)
- EGLN3 (egl-9 family hypoxia inducible factor 3)
- OBSL1 (obscurin like cytoskeletal adaptor 1)
- TM7SF2 (transmembrane 7 superfamily member 2)
- DHCR7 (7-dehydrocholesterol reductase)
- FADS1 (fatty acid desaturase 1)
- GDPD5 (glycerophosphodiester phosphodiesterase domain containing 5)
- AKR1C1 (aldo-keto reductase family 1 member C1)
- SC5D (sterol-C5-desaturase)
- ST6GALNAC2 (ST6 N-acetylgalactosaminide alpha-2,6-sialyltransferase 2)
- FDPS (farnesyl diphosphate synthase)
- ALDOC (aldolase, fructose-bisphosphate C)
- BNIP3L (BCL2 interacting protein 3 like)
- MFAP2 (microfibril associated protein 2)
- GPNMB (glycoprotein nmb)
- ZNF395 (zinc finger protein 395)
- VEGFA (vascular endothelial growth factor A)
- YPEL5 (yippee like 5)
- FDFT1 (farnesyl-diphosphate farnesyltransferase 1)
- AKR1C2 (aldo-keto reductase family 1 member C2)
- SHB (SH2 domain containing adaptor protein B)
- GPRC5B (G protein-coupled receptor class C group 5 member B)
- ACKR3 (atypical chemokine receptor 3)
- SCD (stearoyl-CoA desaturase)
- FADS2 (fatty acid desaturase 2)
- PDZK1IP1 (PDZK1 interacting protein 1)
- NUPR1 (nuclear protein 1, transcriptional regulator)
- FAM13A (family with sequence similarity 13 member A)
- COMP (cartilage oligomeric matrix protein)
- DDIT4 (DNA damage inducible transcript 4)
- SELENOP (selenoprotein P)
- S100P (S100 calcium binding protein P)
- RRAGD (Ras related GTP binding D)
- HMGN3 (high mobility group nucleosomal binding domain 3)
- HMGCS1 (3-hydroxy-3-methylglutaryl-CoA synthase 1)
- CP (ceruloplasmin)
- TKT (transketolase)
- CFB (complement factor B)
- ACAT2 (acetyl-CoA acetyltransferase 2)
- SORL1 (sortilin related receptor 1)

Down-regulated or lower (27):
- ACOT9 (acyl-CoA thioesterase 9)
- TRA2B (transformer 2 beta homolog)
- TMEM70 (transmembrane protein 70)
- LAMP5 (lysosome associated membrane protein 5)
- RRS1 (regulator of ribosome synthesis 1)
- MYLK (myosin light chain kinase)
- GNG11 (G protein subunit gamma 11)
- TM4SF1 (transmembrane 4 L six family member 1)
- RGS4 (regulator of G protein signaling 4)
- IFT57 (intraflagellar transport 57)
- COL6A3 (collagen type VI alpha 3 chain)
- TGFBR2 (transforming growth factor beta receptor 2)
- SRGN (serglycin)
- CFLAR (CASP8 and FADD like apoptosis regulator)
- KRT13 (keratin 13)
- AHR (aryl hydrocarbon receptor)
- TIAM1 (TIAM Rac1 associated GEF 1)
- IGFBP6 (insulin like growth factor binding protein 6)
- DCN (decorin)
- PHLDA2 (pleckstrin homology like domain family A member 2)
- MICAL2 (microtubule associated monooxygenase, calponin and LIM domain containing 2)
- TOMM70 (translocase of outer mitochondrial membrane 70)
- TNC (tenascin C)
- EDEM1 (ER degradation enhancing alpha-mannosidase like protein 1)
- MLLT11 (MLLT11 transcription factor 7 cofactor)
- SFRP1 (secreted frizzled related protein 1)
- FOSL1 (FOS like 1, AP-1 transcription factor subunit)

Gene list: LJP005 HEPG2 24H-NU-7441-3.33
